Organism: Homo sapiens
Source: CM4AI KOLF21J CRISPRi Gene Perturbation Atlas, Harmonizome

Up-regulated genes (240):
IGFL2, APOBEC3C, CD68, PDCD1LG2, MREG, OOSP3, UMODL1, OR13G1, STAC3, GOLGA8N, CATSPERZ, AGXT2, ROPN1L, CROCC2, ZNF648, MROH5, KAZALD1, GPR85, GBP4, PEBP4, HNF1B, NCF1, KLK3, CNTF, MSRA,
MT2A, GPR37L1, SPINT2, RHOT2, TMPRSS12, MATN3, FAM187B, SLC5A5, CLDN9, GGNBP2, MT1G, ERFL, VEGFD, ITGB2, PARP16, AGTR1, NMUR1, TBCC, ATP6V1B1, FCRL3, SLC16A11, LHX9, USP16, MAPK11, DRC1,
GRAP, TBX3, CXCL16, DPRX, TTC16, EFCAB12, CARMIL3, NOTCH2NLB, TSPAN1, MSI2, TTLL12, VSIG10L2, IHO1, ZAP70, C3orf80, ASGR2, COPS7B, TNFSF18, S100A1, FDPS, MED26, MPIG6B, TULP1, AMER3, FGF11,
CLDN14, CDKN2A, DDX43, TCP11, SCNN1G, FUT3, ANGPTL3, CNGB1, ARSJ, MUC1, MEOX1, GPR61, CALHM6, WBP2, GALNT15, LRRC73, GPR62, NXPE4, FAM153A, ARX, MT1H, VTCN1, EGLN1, ERVV-2, CLCN1,
TNFSF15, LHX6, ZC3H11D, ADD2, TCEA3, TPPP3, GDF9, DNAI7, ACOT1, MBD4, KISS1, ADAMTSL4, CCDC159, SCNN1D, CPHXL, SPRED2, MUC13, PCDHGC4, TAS2R46, CIBAR2, DNM3, TBPL2, IL7, ACTL8, APTX,
HIC1, C9orf50, C1QTNF9, GJB3, ARG1, XAF1, PAX2, CER1, CLEC2D, PTPN22, CEP162, PRDM14, NPY2R, CD80, SLC22A10, SPAG6, MYL10, CSTB, SDSL, PAX9, TMEM86B, CALCA, ACE2, USP45, TTC17,
OR2B6, RESP18, GRAPL, VMO1, OR52N4, AFG2B, TLR5, PAX8, GARIN1A, NXF1, SCRT2, BIRC3, ZAR1L, LACTBL1, VAV1, PYDC5, IGFN1, NEK10, LIF, ACKR1, ZNF33B, UBE2U, KCNN4, HAMP, GPRC5A,
RERGL, HES7, GPR146, GDF6, C18orf63, LSM2, FAR1, SERTM1, DOK7, NHLH2, NSUN2, SIGLEC5, SEC63, WFDC9, TMEM275, BTBD16, DYNAP, ZFAND4, PCDHGB3, CNBD1, CERKL, SFT2D1, EDN2, OPN5, ACER1,
NT5C1A, SLC6A12, DCLRE1B, SLC25A2, CBY2, LYVE1, TRIM74, ZACN, CELF3, CEP85L, NCAM1, CCDC83, LIMS1, PLA2G4A, SPINK9, FOXI2, DNAAF6, PDE6A, GPRC5D, MRC1, REN, SLC22A14, KRTCAP3, TBC1D10C, ZDHHC11B,
IL34, SLC16A8, GNG8, SPATA31H1, SIM2, BTBD19, RASA4, SSTR1, MAGEB3, TMF1, RAI14, DRP2, C1QTNF8, CALR, NTMT1

Silenced gene: DAG1
